CPD003 PC3 6H-pentetic acid-10.0
Homo sapiens, Enrichr library LINCS L1000 Chem Pert

Set type: genes differentially expressed after treatment with a drug or compound
Resource: https://clue.io/

Up-regulated or higher (43):
ADH7, ADRA1A, AK2, ALOX5AP, AMIGO2, APOC4, ATXN1, ATXN7L1, BTG3, CA12, CACFD1, CACNB2, CALM1, CAPRIN2, CDHR1, CHRNG, CLN5, CPNE1, DDX27, DICER1, DLG3, DLG5, DNPH1, DPT, DTNB,
EPHB2, FAM234B, GRIN2C, HAX1, HNRNPH2, IGF2R, IGFALS, KNL1, MAP3K3, MFNG, MIS18A, NR1I2, PIK3R4, PUDP, RETREG2, SLC25A16, SNX6, TJP1

Down-regulated or lower (44):
HUS1, NPAS2, APOE, PTGDR, RAP1GDS1, TRMT13, BLTP2, CPN2, PIGF, NR4A2, PLXNB2, KNG1, KCNK15, AKAP13, HMOX1, ADAMTS8, BICD1, PTMA, DOCK9, JADE2, SLC25A13, PATJ, NRG1, SHCBP1L, NPM1,
MDN1, PIK3R3, DUSP26, LOC145678, G3BP1, PYGO1, CUL5, MVB12B, DOP1A, PPP6R1, STK38, CDC14A, DNAJC6, INO80B, TAF6, IL5RA, AMFR, SERPINA6, H2BC8
